Perturbed factor: TRIM28 (DataSet_02_63)
Species: Homo sapiens
Database: KnockTF
Method: differential expression after knockdown or knockout of a transcription factor or cofactor; direction is not given

Most changed genes, in the source's order (500):
STAB2 ZNF385B LOC643733 SPP1 CHRFAM7A STOX2 LOC100240735 PRKCH ATP6V1G2 EMX2OS TACC2 PSD3 LRP2 ABCA9 NRXN3 RNF112 DCLK1 MUC17 ALB DCC LIN7A PDE1A LY75 PAWR SULF2
SLC9A9 LRTM2 LHX1 TFEC LOX WFIKKN2 EPS8 SPOCK1 ARHGAP40 ZNF462 FREM2 ATP4A CD96 TMEM105 ZMAT4 CHRNA3 TG DPYSL5 ANKRD18A LAMA2 VCAN PRDM6 PLA2G2F PDLIM3 SGCB
GASK1B PODN A2M PLD5 HGD C7 PRTG PSORS1C1 PDGFRB BMP7 GLOD5 CACNG7 RND3 CRIP3 PAG1 FERMT1 SAG B3GALT2 KCNH6 TLR10 MOG C4BPA ULK2 GPR142 SDK1
HEG1 CSGALNACT1 EVPL CHI3L2 RAET1K SOX30 GRHL2 BCHE PXDN GSTM5 TNFSF15 ADARB2 SHISA9 WNT9B CLDN14 CX3CL1 OGN MDFIC PCDH10 OR1D2 SOX7 CAPN8 F13A1 LPAR6 STEAP2
DRGX CTNNA3 ZBTB7C TFPI2 BEST2 ROBO4 MDFI RASGRF1 ASB2 TBX3 RYR2 TFF3 LAMC2 CCL3 LMCD1 TLL2 NEFM DPPA4 DPP6 NOVA1 NRG2 SLC6A20 MUC6 MAFB SPON1
ADRA2B RBMS3 GGT6 CCDC110 ARPP21 MTUS2 CPM RPPH1 TMOD4 CD244 HSPA2 ZNF827 BOLL IL1B CALCRL TRPM5 ESR1 RIMS4 COL20A1 PRPH2 PRG4 TSHZ3 LMAN1L THNSL2 GRIP2
NEK10 TMIGD2 AR LPAR3 EYS HLA-DOA LOC100128164 LRRTM1 LTF COL23A1 GPM6B GPR20 NTN1 PLXDC1 CADPS LRRC2 B4GALT6 CYP39A1 SLC22A8 GP2 ALOXE3 ALDH1A3 TMEM26 DLL1 MEGF11
EPS8L3 H4C4 CCL3L3 PRSS54 RIC3 MED12L CABYR TMEM151A MSH4 LILRB1 B3GAT1 WDR38 GLB1L3 KRT15 PNMA8B BPESC1 MIR17HG TEKT2 VWA5B2 MTNR1A TSSK2 TFAP2C COL4A6 HAL PROC
MYT1L IFI44L CPN1 SLC19A3 DBIL5P2 OSBPL1A TGM5 SMO ATP2C2 EPHA2 NPHP1 SYT8 SYN2 OR2C3 ALDH3B2 ZNF618 LILRA6 ITK THRSP OXER1 SPDEF H1-6 AMOTL2 CDH5 FAM131C
SEMA3G MPO SLC9A7 IMPG1 CCN6 SV2C MRO TNS3 LRRC4C CACNA2D1 FGD5 CATSPERT NLRP3 NPY5R KSR2 HEPHL1 CCDC190 FAT4 DISP3 PLXNA4 DRD2 CATSPERB DNAJB13 GRIA3 NACA4P
H4C12 TACSTD2 KLK4 CDK15 POLR2J2 CCL25 DIP2C PDCL2 DUSP26 DLX6 IL20RA GRAMD1B HOXD1 CSH1 HSPA12A POTEC ARSI ZNF829 GLI3 PKHD1L1 APOA1 KLHDC7A OR9A4 H4C2 FGFR2
COL16A1 NR5A2 LILRB2 MYH15 SH2D7 KRT6A MASP1 LIAT1 SRPX2 NID1 FMN2 TGM4 DNAI2 NOG FAM106A SCG2 OR6M1 EPHA8 TOX2 SVOPL PARP15 COLQ S100A14 CELF4 PADI4
TMEM184A AK7 POU5F1P4 PDE5A CDKL1 CYP46A1 SEPTIN3 SALL4 BCL11A RAX CBLIF DTX1 PAQR5 NKD1 SYT2 PTPRD ABCA10 NEURL3 FBXO40 KIF6 ALDH7A1 HDX CLDN2 CLEC1B RAPSN
SGSM1 INSM2 SLC38A11 FOXL1 FAM20C F2 FCRL6 CALHM3 SLIT3 SRL PRELP OLIG2 CPLX3 PTX4 PCDHGA9 RAPH1 OR2A4 FITM1 ALPK3 KCNQ5 IRX4 SYCP3 OPN1SW MYO7B TRIML1
ZAR1L MYL7 TBX15 HDAC9 SPAM1 FGF12 COL2A1 SEMA3D GJB3 C6orf141 TRIM31 NCAM1 PNPLA1 CACNB4 PIK3R5 SNX20 CALB2 CHST5 TAC1 IL34 BICDL2 CCDC149 HAVCR1 CYP4F2 SPEF1
ADAMTS2 ATP6V0A4 SLC22A2 KLF12 VRTN GNAT2 CRB1 MMRN1 CCDC40 VLDLR RSPH10B THEMIS LRRN1 PRR18 ZSCAN4 AGBL4 FAM9C PLA2G4E TMEM229A HYDIN SLIRP-OT1 SCARA5 MFAP3L USHBP1 MEI1
FBLIM1 FHL1 RBFOX1 PKD2L2 ASB18 CSH2 VIPR1 ZSCAN23 PGBD3 OCLM MMP2 OIT3 LRMDA TMEM63C LPO SDR9C7 NHERF4 CNGA1 LOC63930 ADAM22 LIF FER1L4 ITGBL1 LINC03040 CCND1
PGR TECTA RIPOR2 PLAC8 NPAS3 NOD2 CHST6 CHSY3 ARHGEF35 CSF2 ATP8A1 POU5F1P3 MYO16 GPHA2 SLCO5A1 OLFML2B BTBD17 HLA-DMB DLGAP1 CTAG2 MTRNR2L8 AFP SEMA5B RBMXL2 PIWIL3
PNPT1 CCDC68 SYCP2 SSX4B FABP6 CES1 DDO DNAH5 ZNF423 KIR3DX1 CLNK GALNT3 PLA2G4A MUC5B HOXC11 MAGEA10 KCNC1 RAB25 MYCN DSG3 SYT14 C1QL2 CAMK2D HMGA2 CNDP1
CACNA1C PLOD2 TEKT5 SCN3A PDE1C EPHB1 B3GNT7 PM20D1 GPR155 LMOD3 MNDA C8orf34 LRFN5 NAALADL1 KCND3 DMRT2 CD7 KLHL38 UMODL1 LINC02908 GCNT1 PAX5 ARHGEF15 SLC6A10P RNASE11
